Met-Enkephalin
Homo sapiens, Enrichr library LINCS L1000 Chem Pert Consensus Sigs

Set type: genes differentially expressed after treatment with a drug or compound
Resource: https://maayanlab.cloud/sigcom-lincs/#/Download

Up-regulated or higher (247):
ABHD4, ACACA, ACKR3, ACTC1, ACTN1, ADCY9, AGR2, ALDH1A2, ALDH1A3, ANKRD11, ANPEP, ARID1A, ARID5B, ASRGL1, ASS1, ATP6V0E2, AZU1, BAG3, BID, BOP1, BRD4, C4BPA, CA2, CACNA2D3, CAPN6,
CBX6, CCN2, CD151, CD2, CD200, CD93, CEACAM7, CERK, CHERP, CIAO3, CKAP4, CLEC11A, CNOT4, CORO1B, COTL1, CRIP2, CRLF1, CTSG, CTSH, CTSZ, CUX1, CX3CR1, CXCL1, CXCL2, CXCL6,
CXCL8, DEGS1, DHCR24, DHRS9, DLD, DLX2, DSP, DST, EFEMP1, EFHD1, EGR1, EIF1AY, ELK3, ENO2, EPHB4, ERG, ESR1, F13A1, FASN, FASTKD1, FGF9, FHL2, FKBP11, FNDC3B, FOXO1,
FOXO3, FUCA1, G6PD, GALNT1, GALNT3, GALNT7, GBE1, GLIPR1, GNA11, GPI, HAT1, HDAC4, HK2, HMOX1, HOXA10, HP, HSPA1A, HSPB8, HSPG2, IFRD2, IGFBP3, IMPDH1, INTS6, ITPK1, JUND,
KCNG1, KDM5D, KRT18, KRT23, KRT7, KRT8, LAMA3, LARP4, LCN2, LIMCH1, LPCAT1, LPP, LRRFIP1, LSR, LTBP2, LY6E, MAF, MAFB, MAN2A1, MAOA, MBOAT7, MEF2C, MET, MICAL2, MICALL1,
MLPH, MMP9, MMRN1, MRM3, MSX1, MTA1, MTUS1, MUC5B, MYC, MYH9, MYL6B, MYO5C, NACC2, NCAM1, NEDD4L, NEFM, NETO2, NFATC1, NFIB, NNMT, NOTCH3, NR1H2, NRGN, NSMF, OBSL1,
OLA1, OPN3, PADI2, PALLD, PDGFA, PDLIM7, PER2, PGAM1, PHACTR2, PIK3CB, PIK3R1, PKM, PLCB3, PLEC, PLK2, PMEPA1, PODXL, POLR2L, POU2AF1, PPL, PRKCSH, PRR36, PSMD6, PUF60, QSOX1,
RAB8A, RABEP2, RALGDS, RAMP1, REEP1, ROGDI, RTN3, RUNX1, S100A10, S100A8, S100A9, S100P, SAFB2, SATB2, SEL1L3, SEMA3B, SERPING1, SETBP1, SF3A2, SH3BP4, SLC2A6, SLC6A14, SLC7A1, SLC7A11, SLIT2,
SLPI, SMARCD3, SNRNP70, SORBS2, SPEG, SPP1, SQOR, ST6GAL1, STC2, SULT1A1, SULT1A2, TACSTD2, TBC1D30, TBC1D4, TBC1D8, TBL1X, TCN1, TFPI, TGFA, TGFB1, TGFB1I1, TGFBI, TGFBR2, TGM2, TIAM1,
TKT, TMEM132A, TNC, TNFSF13, TPM1, TRIP6, TRPM4, TSPAN4, TUFM, TXNRD1, VDR, VEGFA, VPS51, VWF, WASF3, WDR7, WSB2, YBX3, ZBTB38, ZIC1, ZYX, ZZEF1

Down-regulated or lower (248):
AZGP1 RTCA TSPAN31 MAP7 WFDC1 ADD3 PEG10 YME1L1 ZNF586 DCN ZNF273 HMGN3 TAF7 TCEAL9 CTSK TDO2 CETN3 OPTN S100B IFIT5 HSPA2 SGK1 TRIM22 MX2 SGCE
NMNAT2 SERPINA5 LCP1 IFI6 PIEZO2 ST6GALNAC5 ARNT2 FMO2 IRF9 BTG3 CASP10 ZBED8 RSAD2 COL11A1 HSPA8 STX7 SPIB ARHGAP12 IL2RG CAPRIN1 ZNF117 ID1 DCLRE1C ITGB1BP1 CETN2
AKT3 NECTIN3 PLEKHM1 TAP1 NUP85 REEP5 IFI44 IFIT1 IRF1 RELB HLA-F BDH2 HOXD1 MX1 CCL8 GNAI1 IL15 ISG15 CXCL11 TSC22D1 PDZK1 MSH2 ARMCX1 GPX2 HSPA4
ABI1 PRKD3 TCF21 PFKL BMP4 MARCKS PPA1 CYP4B1 TSPAN8 STK10 C2CD2 NTRK2 MAGEA6 VCAM1 MME ARMCX2 TYRP1 CXADR MCAM NMI TUBB2A OAS1 MAGEA3 PLP1 SKAP2
NPR3 NLRP2 BCL2A1 CDC14B GPRC5B TOX3 IFI44L ZNF266 DHRS2 FBXL12 CHEK1 ATF3 UBE2L6 ZNF32 LMO4 IFIT3 IFIT2 SFN ETV1 LAMTOR5 PPM1H ATP5PD ECM2 BNIP3L TMEM135
TIMP4 ALDH5A1 UCHL1 PSMB9 PREPL TF TMEM100 GBP1 DECR1 SNX7 STAM ME2 GREM1 RAD54B CGRRF1 WAC DKK1 DIPK1A POLR2K GPM6B PTPRZ1 AP2B1 UBE2G2 ZSCAN18 ARHGAP5
SUCO GRB7 SST ATP6V1G1 NEMP1 FKBP4 CANX ID4 GCH1 UBE2C OAT IFI35 LSP1 ADGRG1 PHLDA1 TNFAIP6 ADIRF RTP4 GEM CDH19 GALC CCNB1 PPOX IVNS1ABP CEMIP
PCSK1 GLCE ID3 IFT57 GSPT2 ATP5F1C BIRC3 IL13RA2 GDI2 CPE PRPF4 NR2F1 NDNF SS18 CD40 PITX1 MYLK SCN3A AIDA RHOBTB3 RAB11FIP2 OAS3 MAL PLA2G4A TKTL1
PELI1 BTN3A3 EPYC PPIF IFI27 ADH1B PPP1R3C LGALS3BP C7 FGFR3 CHIT1 MSMB MAGEA12 PDE4B TMT1A PBK ITGB3BP TNFRSF11B TGFBR3 NID2 SPINK1 IFIH1 HLF PON3 ADH5
DPYD UXT CXCL10 PSRC1 SH3GLB1 ASPA SCP2 TSPYL5 CASP1 ERAP2 ZNF395 CDKN1B ACTR10 MAMLD1 STAT1 SPON1 NEBL CCN3 TMEM50B OGA MSRB2 PIGP TFDP2
